# ATP13A3

Organism: Homo sapiens
Source: CM4AI KOLF21J CRISPRi Gene Perturbation Atlas, Harmonizome

Up-regulated genes (175):
ABCB11 ACKR2 ACKR5 ADAMTSL2 AGBL4 AKAP10 AKNAD1 AKR1B15 AKR1D1 AMER2 ANXA10 APMAP APOBEC3H APOC4 ARHGDIB B4GALNT2 BBS10 BIRC7 BMPER BPIFC C19orf67 CABP4 CAPN9 CAPNS2 CBLN2
CCDC112 CCR2 CEACAM3 CHI3L2 CIB3 CIMIP7 CLPX CPNE1 CREB3L3 CRH CRYBB3 CRYL1 CTSA CYP1A1 CYP4A22 DIO3 DIRAS3 DKK1 DKK4 DLST DNAAF6 DNAJA4 DNAJC3 DNASE1L2 DNMT3L
DRC5 DUOXA1 EBLN1 EFCAB9 EIF4E3 ELAVL4 ELOA2 EOMES EPHB3 ERLN ERVV-2 ERVW-1 EVC2 FAM131C FAM135B FBXL8 FGF10 FOXC2 FPR1 GABRA6 GC GJB3 GLYAT GNGT2 GOLGA8R
GOT1L1 GUCY1A1 HHLA2 IDH3B IFNE IL17B IL1RN IL5 INKA2 ITGBL1 KCNC2 KCND3 KCNK9 KCNV1 KIF15 KLHL41 KLK3 KRT17 KRTAP21-2 LHX2 LHX5 LILRA2 LRRC25 LYPD5 MGAT5B
MLC1 MS4A18 MYEOV MYH13 NCKAP1L NIM1K NKX2-4 NLRP8 NPC2 NR4A1 NT5DC4 NTN5 NUPR1 NUTM2D OASL OAZ3 OPA3 OR13G1 OSCAR PASD1 PCDHGA2 PCP4L1 PDE1B PDS5B PELO
PGAM4 PKN1 PLAAT2 PPP1R14C PPP1R3A PRDM6 PRICKLE4 PTGS2 PTP4A1 QNG1 RDH8 RIMBP2 RIPPLY2 RS1 RSAD2 RTP1 S100A5 S100G SECTM1 SERINC4 SIX2 SLC32A1 SLC6A19 SMAD9 SMIM36
SMIM5 SOX14 SPATA25 SPATA31G1 SPRR2F SULT1C3 SYNGR4 TAP2 TAS2R9 TBC1D25 TBX22 TM4SF4 TMEM203 TMEM214 TRAF2 TRIM24 TTC36 TXNDC8 UBL7 VAV1 VSIR VTN WT1 ZNF142 ZNF263
